# Harmine

Organism: Homo sapiens
Source: Enrichr library LINCS L1000 Chem Pert Consensus Sigs
Set type: genes differentially expressed after treatment with a drug or compound
Resource: https://maayanlab.cloud/sigcom-lincs/#/Download

Up-regulated or higher (247):
ALDH1B1, MFAP5, TIMM17A, PEG3, SF3A3, FARP1, INHBB, SCGB2A1, CADM1, ZNHIT6, HELLS, SLC2A10, GBP1, POLE3, ASRGL1, DUOX2, EBNA1BP2, PTGS2, RRS1, ILF2, WEE1, TRIAP1, DNTTIP2, TWIST1, ADIRF,
COMP, ARMCX2, RFC3, DDX21, POP7, KYAT3, GAR1, DCTPP1, DTL, ITGA6, IGF1, SIGMAR1, MYCBP, METAP2, HMGCS2, ID2, CCNE2, OGN, MYH10, MCM4, UBE2G2, EGR2, MARCKS, RANBP6, PDAP1,
FAM169A, MRPL17, LSM7, NOLC1, NEBL, TFRC, FABP5, TMPO, U2AF1, EEF1E1, CDK2, MID1, ENY2, PEG10, CALCRL, GREM1, RFWD3, IFI27, LSM1, NDUFA7, HNRNPA3, CP, NOP16, CCNH, SCGB1D2,
TSC22D2, MTERF3, ALB, ELOC, PAK1IP1, STAR, ARMC1, CDH1, MYBL1, GADD45B, VRK1, ABAT, CCND3, FKBP4, MXRA5, GSTA1, ASCL1, CXCL10, TIPARP, CXCL14, LRRC15, APOA1, EIF4G1, AZGP1, MRPL39,
SDC2, COL11A1, PER2, CCNA2, SLC25A32, SDC1, PRPF4, LY75, FANCG, STOML2, ELAVL1, OGFOD1, ARID5B, PKP2, NFATC3, MX1, MSMB, CEACAM1, ID4, EEF1A2, KRT23, MMP12, CDCA8, CA2, UBE2N,
CRABP1, BAG5, GSPT2, BYSL, KLF5, GINS2, SRSF1, COL10A1, LSM6, LAMP5, FGFR2, TAGLN, CCND2, ID3, TRIM22, FABP4, AREG, NTRK2, SPARC, SNAI2, ID1, DPYSL3, ASF1B, PEA15, GMNN,
ZBED2, NEDD9, HOPX, TUBG1, TIMM9, GAS1, GINS1, ATP5PF, PUF60, FST, NXT1, CKB, POLR2K, KRT7, ARHGAP29, RPS26, PSAT1, SERPINA5, AQP1, MRPL13, SCGB2A2, GABRP, CLIC5, PNMA8A, TFF1,
LSM5, NAA15, FOSL1, PBK, CCN2, IFIT1, MAGOH, GTF2B, EIF2S1, MSH6, ADO, SGK1, MT1E, CIRBP, POLR1C, FILIP1L, USP1, NDN, FBXL12, SRSF10, CXADR, TXNIP, TFF3, F5, PPRC1,
DLK1, ATAD2, MRPS12, CFAP20, ORC1, PSTPIP2, KRT20, ISG15, PTGER4, MRPS28, ABCE1, RGCC, ALDH5A1, MECOM, SCUBE2, RNF138, ANOS1, MAD2L1, TFDP1, BTG3, DKK3, GJA1, RNF128, CRABP2, SKP2,
MRPS16, PNO1, P4HB, CDC25A, DNAJA3, RAB11FIP1, GRAMD2B, CLDN1, EDN1, TMEM70, CD40, CDCA4, SEMA6A, ZFP36L2, CYP4B1, CPE, MAK16, DAPK1, WDR3, CHERP, SPON1, FBXO5

Down-regulated or lower (246):
PLA2G15, RGS2, TXNRD1, MAFB, TBC1D16, GABARAPL1, SULT1A1, DPYD, ARPC1A, PLK2, ZMIZ1, KLHL21, CYTH1, ATP8A1, TBL1X, JADE2, TMEM164, KLF2, SQSTM1, SPATS2, RHOF, KEAP1, S100A12, C1S, PRKCA,
NMRK1, IFI30, CD58, DCLK1, ASNS, CSGALNACT1, KYNU, STAB1, DMXL2, HSPA8, ALOX5AP, ABHD4, SLC7A5, G6PD, FOXO4, PFN2, LCN2, AK1, ABL1, SCD, AQP3, TRIM16, ME1, VLDLR, FADS1,
DUSP5, PRKAR2B, AKR1C1, TNFAIP3, AGAP1, GFPT2, OGT, HAMP, INSIG1, ZCCHC24, SLC16A4, GTF2IRD1, ARHGAP12, NAMPT, KDM5D, FTH1, CD163, LPIN1, TNFAIP8, GSR, HSPA6, NPC1, MXI1, ULK1, HPSE,
SPON2, SMOX, CRISP3, ASAP2, STX1A, NQO1, TARP, UAP1, KDM3A, HPCAL1, C1QA, PCOLCE2, ALDH3A1, NKX3-1, IER3, DLGAP4, CXCL8, TACC2, GSAP, TNFAIP2, GPRC5A, MLLT11, BIN1, ZFP36, AKR1C3,
ARHGAP17, GCLM, FPR1, ITM2A, VEGFA, MS4A6A, CHST11, DDIT4, CRISPLD2, NUPR1, ABCC3, TSC22D3, S100A7, MAGEA3, GNG11, CTSZ, OPN3, PRUNE1, VAT1, SLA, TRIOBP, COL4A5, AKR1B10, PDGFA, HSD17B11,
TIMP4, SORT1, LARP6, TRIB3, RXRA, PLAT, SRPX, ACAT1, PHYH, NDRG1, HOOK2, MBP, LGALS8, STC1, IL4R, GULP1, SVIL, DNAJB1, UPP1, PROCR, S100A9, IDH1, TNFRSF1A, BAG3, PTPN12,
HERPUD1, PFKP, CLU, ADCY7, IFITM3, MTA1, AKR1C2, UCHL1, SRC, GALNT12, PGD, GNPDA1, ALDH3A2, AKR1B1, LTBP3, HSPA1A, BCL3, CD55, PTGES, GRB10, ST3GAL1, S100A11, NOTCH3, ALDH1A3, SLIT2,
RIMS3, TSPAN4, CTSB, NPC2, AUTS2, CA12, GCLC, RTN3, HSPB8, ALDH3B1, SYNM, SLC48A1, ADAMTS1, S100P, JARID2, CHAC1, MLPH, TALDO1, STUB1, ITPR3, CD9, HMOX1, CTSL, PRF1, MAP4K4,
KANK2, COCH, TNFSF10, DDIT3, SEMA4D, TKT, SEL1L3, GLRX, RIT1, KRT18, ARHGEF2, SELPLG, C1R, PI3, BLVRB, MSRB1, TNIP1, EPHX1, CBR3, TNFRSF1B, SLC7A11, IMPA2, UGDH, SCPEP1, KCNS3,
CX3CR1, RNF19B, PIR, HGF, ATP9A, MAGEA6, TFPI, IFRD1, DNAJB2, TNS2, PMP22, SQOR, CASD1, PGGHG, ENO2, THBD, ARPC1B, PLBD1, CFD, RARRES1, ATP2B1
